Organism: Homo sapiens
Source: Enrichr library Proteomics Drug Atlas 2023
Set type: proteins whose abundance changes after treatment with a compound
Resource: https://www.nature.com/articles/s41587-022-01539-0

Up-regulated or higher (146):
ABRACL, ACOT8, ACTN3, ADIRF, ANAPC16, ANKRD26, APOBEC3G, ARHGEF5, ARMCX5, ATP5F1D, ATP5PF, ATP6V1F, BAHD1, BANF1, BID, BORCS5, BRD3, CALM2, CASP10, CCDC57, CDC26, COA4, COX10, COX5A, CYP24A1,
DAB2IP, DAP, DBI, DCTPP1, DHRSX, DISP1, DNPEP, DUS2, ENO1, ERH, ERVK3-1, FAM135A, FAM89A, FDXACB1, GALNT18, GID8, GLMP, GLRX, HBA1, HERC3, HOXA10, HSBP1, HSPA14, HYPK, IKBKG,
JPT1, KLHDC2, KLHDC3, LPGAT1, LRRFIP1, MCFD2, MDM2, MED8, METTL4, MKNK1, MKNK2, MLPH, MRPL12, MRPL50, MSH5, MSL1, MTPN, MTR, MXRA7, MYCBP, MYL3, N4BP2L2, NFYB, NOL3, NOSIP,
NUCB1, NUCB2, OBSL1, OFD1, OTUD5, PABPC1, PCBD1, PDGFRL, PDRG1, PEX19, PFDN1, PFDN5, PIK3CD, PIP, PKHD1, POLR2J, POLR2M, POLR3K, PPP1R2, PRSS8, PSMB10, PSMB9, PWWP3B, RCN1, RMDN2,
RNF181, RPE, RWDD2B, S100A14, S100A6, SBSN, SEMA3B, SF3B5, SGCE, SGSH, SLC26A11, SOCS2, SRXN1, ST3GAL4, SUCO, TFAP2C, TIMCC, TIMM8A, TMEM64, TMOD2, TMSB10, TNNC2, TNS2, TOMM5, TPM2,
TPM3, TSC22D4, TSKU, TTC1, TYMS, UBAC1, UBE2G2, UBE2L6, UBL7, UQCRH, UROS, WDR90, XTBD1, ZBED6, ZBTB44, ZBTB46, ZFAND2A, ZNF175, ZNF3, ZNF33A, ZXDB

Down-regulated or lower (146):
- ABCC10 (ATP binding cassette subfamily C member 10)
- ABHD14A (abhydrolase domain containing 14A)
- ABHD15 (abhydrolase domain containing 15)
- ABLIM3 (actin binding LIM protein family member 3)
- ACTL8 (actin like 8)
- ADAM22 (ADAM metallopeptidase domain 22)
- AJUBA (ajuba LIM protein)
- ALDH1A1 (aldehyde dehydrogenase 1 family member A1)
- ANK2 (ankyrin 2)
- ANKRD10 (ankyrin repeat domain 10)
- ARHGEF19 (Rho guanine nucleotide exchange factor 19)
- ARHGEF3 (Rho guanine nucleotide exchange factor 3)
- ARL6IP4 (ARF like GTPase 6 interacting protein 4)
- ASAP3 (ArfGAP with SH3 domain, ankyrin repeat and PH domain 3)
- ASB1 (ankyrin repeat and SOCS box containing 1)
- ATXN1L (ataxin 1 like)
- AURKAIP1 (aurora kinase A interacting protein 1)
- B3GNT3 (UDP-GlcNAc:betaGal beta-1,3-N-acetylglucosaminyltransferase 3)
- BACH2 (BACH transcriptional regulator 2)
- BAHCC1 (BAH domain and coiled-coil containing 1)
- BAIAP3 (BAI1 associated protein 3)
- BCO2 (beta-carotene oxygenase 2)
- BLOC1S2 (biogenesis of lysosomal organelles complex 1 subunit 2)
- BMP8A (bone morphogenetic protein 8a)
- BPTF (bromodomain PHD finger transcription factor)
- CASKIN1 (CASK interacting protein 1)
- CCDC110 (coiled-coil domain containing 110)
- CCDC150 (coiled-coil domain containing 150)
- CEP44 (centrosomal protein 44)
- CEP57 (centrosomal protein 57)
- CHST3 (carbohydrate sulfotransferase 3)
- CLK2 (CDC like kinase 2)
- CMC1 (C-X9-C motif containing 1)
- CNEP1R1 (CTD nuclear envelope phosphatase 1 regulatory subunit 1)
- COL7A1 (collagen type VII alpha 1 chain)
- COMMD9 (COMM domain containing 9)
- CPNE5 (copine 5)
- CR2 (complement C3d receptor 2)
- DALRD3 (DALR anticodon binding domain containing 3)
- DCHS1 (dachsous cadherin-related 1)
- DDN (dendrin)
- DEPDC7 (DEP domain containing 7)
- DNAJB5 (DnaJ heat shock protein family (Hsp40) member B5)
- EGR1 (early growth response 1)
- ENKD1 (enkurin domain containing 1)
- ERCC6 (ERCC excision repair 6, chromatin remodeling factor)
- ESAM (endothelial cell adhesion molecule)
- EYS (EGF-like photoreceptor maintenance factor)
- FAM117B (family with sequence similarity 117 member B)
- FAM133A (family with sequence similarity 133 member A)
- FAT2 (FAT atypical cadherin 2)
- FAU (FAU ubiquitin like and ribosomal protein S30 fusion)
- FBRSL1 (fibrosin like 1)
- FCHO1 (FCH and mu domain containing endocytic adaptor 1)
- FYN (FYN proto-oncogene, Src family tyrosine kinase)
- G2E3 (G2/M-phase specific E3 ubiquitin protein ligase)
- GGPS1 (geranylgeranyl diphosphate synthase 1)
- GMCL1 (germ cell-less 1, spermatogenesis associated)
- GORAB (golgin, RAB6 interacting)
- GPATCH4 (G-patch domain containing 4 (gene/pseudogene))
- GPX4 (glutathione peroxidase 4)
- H1-3 (H1.3 linker histone, cluster member)
- H1-4 (H1.4 linker histone, cluster member)
- H1-5 (H1.5 linker histone, cluster member)
- H3-3A (H3.3 histone A)
- IFI30 (IFI30 lysosomal thiol reductase)
- KALRN (kalirin RhoGEF kinase)
- KCTD20 (potassium channel tetramerization domain containing 20)
- KCTD6 (potassium channel tetramerization domain containing 6)
- KLHL20 (kelch like family member 20)
- KMT2B (lysine methyltransferase 2B)
- LAP3 (leucine aminopeptidase 3)
- LMO4 (LIM domain only 4)
- LRRC20 (leucine rich repeat containing 20)
- LSM11 (LSM11, U7 small nuclear RNA associated)
- LZTS1 (leucine zipper tumor suppressor 1)
- MAP3K1 (mitogen-activated protein kinase kinase kinase 1)
- MCM9 (minichromosome maintenance 9 homologous recombination repair factor)
- MIEF2 (mitochondrial elongation factor 2)
- MINDY2 (MINDY lysine 48 deubiquitinase 2)
- MTMR8 (myotubularin related protein 8)
- MYLK (myosin light chain kinase)
- MYRF (myelin regulatory factor)
- NEB (nebulin)
- NEIL3 (nei like DNA glycosylase 3)
- NKAP (NFKB activating protein)
- NKAPD1 (NKAP domain containing 1)
- NPHP3 (nephrocystin 3)
- PAFAH1B2 (platelet activating factor acetylhydrolase 1b catalytic subunit 2)
- PAG1 (phosphoprotein membrane anchor with glycosphingolipid microdomains 1)
- PCDHGA10 (protocadherin gamma subfamily A, 10)
- PFKFB1 (6-phosphofructo-2-kinase/fructose-2,6-biphosphatase 1)
- POLH (DNA polymerase eta)
- PPP1R15A (protein phosphatase 1 regulatory subunit 15A)
- PTPDC1 (protein tyrosine phosphatase domain containing 1)
- RAB30 (RAB30, member RAS oncogene family)
- RBL2 (RB transcriptional corepressor like 2)
- RCAN1 (regulator of calcineurin 1)
- RPS19BP1 (ribosomal protein S19 binding protein 1)
- RPUSD1 (RNA pseudouridine synthase domain containing 1)
- S100PBP (S100P binding protein)
- SELENOH (selenoprotein H)
- SELENOW (selenoprotein W)
- SET (SET nuclear proto-oncogene)
- SLC4A3 (solute carrier family 4 member 3)
- SLC61A1 (solute carrier family 61 member 1)
- SMIM26 (small integral membrane protein 26)
- SNX19 (sorting nexin 19)
- STYX (serine/threonine/tyrosine interacting protein)
- SVIP (small VCP interacting protein)
- SYN2 (synapsin II)
- TEN1 (TEN1 subunit of CST complex)
- TGFBR3 (transforming growth factor beta receptor 3)
- TLE1 (TLE family member 1, transcriptional corepressor)
- TMEM98 (transmembrane protein 98)
- TRIB3 (tribbles pseudokinase 3)
- TRIM29 (tripartite motif containing 29)
- TRIM39 (tripartite motif containing 39)
- TRIM68 (tripartite motif containing 68)
- TRO (trophinin)
- TTLL4 (tubulin tyrosine ligase like 4)
- TTN (titin)
- TXNDC15 (thioredoxin domain containing 15)
- UBE2F (ubiquitin conjugating enzyme E2 F (putative))
- UBR3 (ubiquitin protein ligase E3 component n-recognin 3)
- UHMK1 (U2AF homology motif kinase 1)
- ULK1 (unc-51 like autophagy activating kinase 1)
- VDR (vitamin D receptor)
- YAE1 (YAE1 maturation factor of ABCE1)
- YBX3 (Y-box binding protein 3)
- ZBED5 (zinc finger BED-type containing 5)
- ZBTB17 (zinc finger and BTB domain containing 17)
- ZBTB4 (zinc finger and BTB domain containing 4)
- ZDHHC23 (zDHHC palmitoyltransferase 23)
- ZFP90 (ZFP90 zinc finger protein)
- ZNF121 (zinc finger protein 121)
- ZNF185 (zinc finger protein 185 with LIM domain)
- ZNF24 (zinc finger protein 24)
- ZNF341 (zinc finger protein 341)
- ZNF525 (zinc finger protein 525)
- ZNF555 (zinc finger protein 555)
- ZNF566 (zinc finger protein 566)
- ZNF600 (zinc finger protein 600)
- ZNF652 (zinc finger protein 652)
- ZRANB1 (zinc finger RANBP2-type containing 1)
- ZSCAN29 (zinc finger and SCAN domain containing 29)

Gene list: Bestatin
